Organism: Homo sapiens
Source: Enrichr library RNAseq Automatic GEO Signatures Human
Set type: genes differentially expressed between conditions of a GEO RNA-seq study

Up-regulated or higher (250):
DNAJC28, ARRDC3, CD47, S100A3, IFNGR1, EMP3, ITGA2, MMP10, MTMR11, ADAMTS9, RP4-539M6.19, KYNU, ETNK2, FOS, CFB, CXCL8, RBP1, SERPINB8, DKK1, PNPLA8, L1CAM, KRT80, GALNT1, UBD, LAMC2,
SEMA7A, ZNF570, TRIM69, RRAS, STMN2, CEACAM7, ZNF396, EFNA1, KLRK1, FOXL1, LAMA3, C17orf78, SLC6A14, NHS, CEACAM6, SGK1, UGT2B7, VRK2, ANXA5, NPHP3-ACAD11, BIRC3, SP110, ARL14, RNF19A, VNN1,
CXCL3, FAM231D, TSPAN2, TM4SF1, AKAP12, TNF, C3, RAB7B, CELSR1, SYNJ2BP-COX16, HERPUD1, S100A2, ATP9A, CLIC5, RNFT1, PARP8, PLSCR1, AC245100.1, APOL1, DPY19L1, MALT1, CXCL1, CAT, BMF, SKIL,
ADAM28, RHOB, S100A6, SPRING1, PDGFB, AC096949.1, HHLA2, GCNT3, ETS1, CHMP2B, B2M, KRT6B, RP11-468E2.1, MYH15, SLC2A3, NCEH1, HSPA13, SOD2, TMEM139, ANGPTL4, PID1, ATF3, TMSB4X, XXBAC-BPG246D15.9, LBH,
IDS, CMTM3, SPINK1, DUOXA2, DUOX2, SERPINA3, CPNE5, ANXA1, TMCC1, CCNG2, EIF3CL, ANXA2, RIGI, LIPH, SERPINE2, BEX1, LCA5, UGT2A3, LYPD1, RNF186, SLC34A2, CFI, ANXA3, B3GALT4, PMEPA1,
SPOCD1, GBP2, SQOR, PLOD2, RP4-756H11.5, CXCL6, DNAJB9, IL23A, DTNA, PON2, IL1A, TCIM, PRSS1, PTPRR, PLAC8, TUBB3, BLVRA, SERPINA1, HABP2, KLF7, SLC40A1, CP, EMP1, TCN1, ID1,
TMC7, AHNAK2, LPXN, SDC4, TRAM1, KCTD11, CSGALNACT1, SP100, SOCS3, GBP3, PLAT, NES, MMP1, ERRFI1, SH3GLB1, OTUD1, KRT7, TGFBI, SLC16A4, ZNF709, PTAFR, SELENOP, IFNGR2, PRSS2, ITGAV,
TMEM265, KPNA7, RP11-61L23.2, GDE1, EFNB2, PLAUR, TACSTD2, IER3, ANKRD37, TLR4, SAT1, VIM, BHLHE40, B3GNT7, OSMR, ADM2, VCAN, CXCL2, AMIGO2, S100A11, IFNAR2, DNAJC15, HMOX1, CCN2, ZFP36L1,
TUBA1A, BTBD8, RND1, ADRA2C, CEACAM5, MICOS10-NBL1, IL18, CTSE, TPBG, TPST1, SLCO2A1, FRMD4B, ICAM1, MSANTD3, PERP, EGLN3, EGR1, FOXQ1, ZCWPW2, GPRC5A, NEDD9, CSF2, ITGB6, VMP1, GPX8,
S100A10, MMP7, CASP5, KLF10, NCOA7, ZNF532, CTD-2021K4.1, MDFI, GTF2IP4, TNFRSF11B, NCK1, EPSTI1, MYEOV, IL1B, BBS9, PROS1, GULP1, AC005943.2, COL12A1, FKBP9P1, CCL2, EDN1, INSIG2, RNF103-CHMP3, MSX2

Down-regulated or lower (250):
ABCA2, ABCA3, ABCB6, ABCC1, ACACB, ACOX2, ACSBG1, ACSS1, ADGRL1, ADH1C, ADH6, ADORA2A, ADRA2A, AGFG2, ALDH1B1, ALOX12B, AMBP, ANK1, ANKMY1, ANKS6, ANPEP, ANXA13, APLN, AQP7, ARHGAP33,
ARID1A, ARL2-SNX15, ASCL2, ATG16L2, ATOH1, ATP7B, BORCS7-ASMT, BSN, CACNA1H, CAPN3, CCDC85C, CCDC88C, CCND2, CD44, CDCA7, CDK20, CDKN1C, CDX2, CELF3, CELSR3, CHST6, CITED1, CLCA1, CLCN2, COL1A2,
COL27A1, COQ8A, CORO2A, CRACR2A, CREB3L1, CTD-2369P2.10, CTD-2550O8.5, CTD-3074O7.11, CTD-3138B18.4, CYP2C19, CYP2C9, CYTIP, DACH1, DAGLA, DGKD, DLK2, DLL1, DMBT1, DOC2GP, DRC7, E2F2, ELAPOR1, EPHX2, ERN2, FABP6,
FCAMR, FCGBP, FER1L6, FEV, FGFR2, FOXD2, FOXRED2, FRAT2, FRMD4A, FRZB, FZD5, GALNT8, GCG, GFI1, GLIS3, GNAZ, GP1BA, GP2, GPR55, GSTA1, GSTA2, GUSBP3, HEPACAM2, HERC2, HIRA,
HNF4A, HNRNPA1P10, HUWE1, ICOSLG, ID3, IGF2, IGHVII-30-43, IGSF9, IHH, IL16, INPP5D, INS, INSM1, IQSEC1, IRF2BPL, ISX, KCNMA1, KCTD12, KIF19, KMT2D, LARP1, LCN9, LGALS9B, LGALS9C, LIPC,
LMTK1, LOC102724560, LRIG1, LRRC74BNL, MCIDAS, MDN1, METTL27, MINK1, MLXIP, MSI1, MSTO2P, MTSS1, MUC2, MYB, MYBBP1A, MYO18A, MYO1A, NEURL1, NEURL4, NEUROG3, NID2, NOTCH1, NPIPA1, NPIPB5, NRSN1,
NT5DC3, NUP210, OPRD1, PAQR7, PDE3A, PDZRN3, PER2, PFKM, PIGR, PKD1P1, PKDCC, PLA2G4F, PLEKHG4, PLLP, POLR2A, POM121, POM121B, POM121C, PPARGC1B, PPEF2, PPIF, PPP1R1B, PPRC1, PRKX, PRR22,
PRRC2B, PSD, PTGES3L-AARSD1, PTPN18, RAB26, RAB37, RALGAPA2, RBP2, RCC2P6, RCN3, RGMB, RGS16, RNF152, RP11-176H8.1, RP11-234B24.6, RP11-274B21.2, RP11-574F21.3, RP4-583P15.15, RRBP1, RUBCNL, SARM1, SEC31B, SELENBP1, SEMA4D, SEMA4G,
SI, SIDT2, SLC29A1, SLC43A1, SLC6A4, SLC9A3, SLCO2B1, SMIM14, SMOC2, SPATA13, SPATA25, SPDYE2, SPINK4, SPON1, SRCAP, SRGAP3, SRRM2, SST, ST6GALNAC1, STAG3L5P, STARD13, STARD9, SYNGAP1, SYNPR, TERT,
TGFBR3, TLN2, TMEM171, TMEM52, TNXB, TP53I11, TRIM71, TSPAN7, TTR, TYW1B, VASH1, VAV2, VIPR1, VTN, VWCE, WASH5P, WNK2, WNK4, YBX2, ZBTB45P1, ZHX3, ZIC4, ZNF512B, ZNF692, ZNF704

Gene list: Drugs Blocking Sars-Cov-2 Colonic GSE148696 1
Study: GSE148696
